# Genes Up-Regulated In HD Grade 2 Markers In Human Frontal Lobe (HG-U133A) GSE3790

Organism: Homo sapiens
Source: Enrichr library HDSigDB Human 2021
Set type: gene signatures collected for Huntington's disease research
Resource: https://www.hdinhd.org/

Genes (75):
- PDE4DIP (phosphodiesterase 4D interacting protein)
- IFITM2 (interferon induced transmembrane protein 2)
- HSPB1 (heat shock protein family B (small) member 1)
- C4B_2 (complement component 4B (Chido/Rodgers blood group), copy 2)
- GFAP (glial fibrillary acidic protein)
- FLCN (folliculin)
- SLC14A1 (solute carrier family 14 member 1 (Kidd blood group))
- MID1IP1 (MID1 interacting protein 1)
- ERBIN (erbb2 interacting protein)
- DTNA (dystrobrevin alpha)
- ITPKB (inositol-trisphosphate 3-kinase B)
- EFHD1 (EF-hand domain family member D1)
- SDC4 (syndecan 4)
- DDIT4 (DNA damage inducible transcript 4)
- NTRK2 (neurotrophic receptor tyrosine kinase 2)
- NFKBIA (NFKB inhibitor alpha)
- NUPR1 (nuclear protein 1, transcriptional regulator)
- HSPA1A (heat shock protein family A (Hsp70) member 1A)
- ZNF652 (zinc finger protein 652)
- MAFF (MAF bZIP transcription factor F)
- BAG3 (BAG cochaperone 3)
- NOTCH2 (notch receptor 2)
- ID4 (inhibitor of DNA binding 4)
- TOB2 (transducer of ERBB2, 2)
- SLC5A3 (solute carrier family 5 member 3)
- RAB31 (RAB31, member RAS oncogene family)
- C4A (complement C4A (Chido/Rodgers blood group))
- TMT1A (thiol methyltransferase 1A)
- MYBPC1 (myosin binding protein C1)
- AQP1 (aquaporin 1 (Colton blood group))
- AZGP1 (alpha-2-glycoprotein 1, zinc-binding)
- FAM107A (family with sequence similarity 107 member A)
- ZFP36L1 (ZFP36 like 1 zinc finger CCCH-type)
- C4B (complement C4B (Chido/Rodgers blood group))
- PRP4K (pre-mRNA processing factor kinase PRP4K)
- PLOD2 (procollagen-lysine,2-oxoglutarate 5-dioxygenase 2)
- LRP4 (LDL receptor related protein 4)
- VCAN (versican)
- SOX9 (SRY-box transcription factor 9)
- GEM (GTP binding protein overexpressed in skeletal muscle)
- IFITM3 (interferon induced transmembrane protein 3)
- PON2 (paraoxonase 2)
- SLCO4A1 (solute carrier organic anion transporter family member 4A1)
- SLC1A3 (solute carrier family 1 member 3)
- SERPINA3 (serpin family A member 3)
- ITGB4 (integrin subunit beta 4)
- BCL6 (BCL6 transcription repressor)
- PLSCR4 (phospholipid scramblase 4)
- DNAJB6 (DnaJ heat shock protein family (Hsp40) member B6)
- PALLD (palladin, cytoskeletal associated protein)
- EFEMP1 (EGF-like fibulin extracellular matrix protein 1)
- STOM (stomatin)
- EGFR (epidermal growth factor receptor)
- TMEM47 (transmembrane protein 47)
- GRAMD2B (GRAM domain containing 2B)
- AQP4 (aquaporin 4)
- EMX2 (empty spiracles homeobox 2)
- PAX6 (paired box 6)
- TPD52L1 (TPD52 like 1)
- EZR (ezrin)
- BTG1 (BTG anti-proliferation factor 1)
- PLPP3 (phospholipid phosphatase 3)
- MT2A (metallothionein 2A)
- RHOBTB3 (Rho related BTB domain containing 3)
- FGF2 (fibroblast growth factor 2)
- MT1X (metallothionein 1X)
- KCNN3 (potassium calcium-activated channel subfamily N member 3)
- IL17RB (interleukin 17 receptor B)
- BBOX1 (gamma-butyrobetaine hydroxylase 1)
- CD44 (CD44 molecule (IN blood group))
- LAMP2 (lysosome associated membrane protein 2)
- GJA1 (gap junction protein alpha 1)
- LPL (lipoprotein lipase)
- CHI3L1 (chitinase 3 like 1)
- SGK1 (serum/glucocorticoid regulated kinase 1)

Study: GSE3790
